# Lenvatinib

Organism: Homo sapiens
Source: Enrichr library LINCS L1000 Chem Pert Consensus Sigs
Set type: genes differentially expressed after treatment with a drug or compound
Resource: https://maayanlab.cloud/sigcom-lincs/#/Download

Up-regulated or higher (246):
ABCC10, ABCC4, ADARB1, ADGRA3, ADRB2, AHSG, AKR1C2, AKR7A2, ALOX5, ALOX5AP, ANKRD27, ANKS1A, APOA1, APOA2, AQP3, ARPC1B, ASL, ASPM, ATP2B4, ATP6V0E2, AUTS2, BCAS3, BCHE, BEX3, C1RL,
CAMK1, CBS, CBX5, CCL4, CCL5, CCNB2, CDC42EP3, CDKN1C, CDKN2C, CEACAM6, CENPF, CES1, CFB, CFI, CHIC2, CHN1, CHST2, CIT, CITED2, CKB, CLC, CLEC7A, CNN3, CNPY3, COL1A2,
COL4A5, COL9A2, COMT, CPE, CPS1, CREB1, CRISP3, CST3, CUX1, CYFIP2, CYP4B1, DCP2, DDIT4, DHRS1, DKK3, DLC1, DNAJA3, EHBP1, EHMT2, ENO2, EPB41L2, EPHB2, EPHX1, ERBB2, ESPL1,
ESYT1, ETS2, F3, FGFR3, FGL2, FOLR1, FOXF1, G6PD, GALE, GALNT12, GALNT7, GATA1, GCLC, GMPR, GNAI1, GNAS, GNG11, GPNMB, GPR20, GTF2IRD1, HACD1, HDC, HLTF, HMGB2, HOOK2,
IARS2, IGFBP2, IL7R, INPP5A, INPPL1, ITGA4, ITGAL, ITGB1, ITGB5, ITK, KANK2, KCNH2, KIF14, KIF18B, KIF20A, KYNU, LAPTM4B, LBH, LDOC1, LEF1, LGALS2, LOX, LRBA, LRIG1, LSS,
LTBP1, LYPD1, LYST, MAF, MAGEA12, MAGEA3, MAGEA6, MEIS1, MEIS2, MLPH, MMP11, MYLIP, NADK, NARF, NAV2, NEO1, NFATC3, NFE2, NINL, NMU, NNT, NOTCH2, NPTX1, NREP, NUAK1,
NUPR1, NUSAP1, NXN, ODC1, OSBPL10, P4HA1, PDGFC, PDLIM7, PDZRN3, PER3, PFKP, PGAP3, PGGHG, PGRMC2, PHF10, PITPNC1, PLBD1, PLXNB2, PMM1, PNMA1, POLR2I, PRAME, PRKCB, PRSS8, PRUNE2,
PSCA, PSRC1, PTTG1, PXN, RACGAP1, RBCK1, RBL2, RERE, RGS16, RHOBTB3, RNASE6, RNF130, RNF167, RNF43, RNPEP, ROBO1, RPS4Y1, RRAGA, RXRA, S100A4, SERPINE2, SFRP1, SKAP2, SLC25A13, SMAD1,
SMARCA4, SOCS1, SORT1, SPG11, STK39, STUB1, SUPT20H, SVIL, TADA3, TAL1, TAX1BP3, TBC1D5, TBCB, TBCD, TBL1X, TCF12, TGFB1, TGFBI, TGM2, TLN1, TM7SF2, TMEM158, TNFAIP2, TNFRSF21, TNIK,
TNXB, TPM1, TPSAB1, TPSB2, TRIB2, TRIO, TRMT5, TSC22D1, TUG1, UBE2C, UCHL1, VAV1, VKORC1, WFDC2, WLS, WWC3, XCL1, ZBTB20, ZFP36L1, ZMIZ1, ZNF692

Down-regulated or lower (247):
GJA1, EMP1, HSPD1, KRT6A, CDK7, CD200, PRPF4, HBB, PNP, RGCC, KLK6, SRGN, MERTK, GABRP, LIPT1, HOPX, DSG3, CLIC5, KRT5, XRCC4, TMEM100, TAC1, CHUK, FAR2, GPX7,
CCND1, VPS35, HSPA13, POLE3, PMP2, CCN2, HSPA1A, SEMA6A, ADGRG2, TXNDC9, MYL1, SUV39H1, DHRS2, TNFAIP6, DNAJB9, TRAPPC13, INHBB, NOLC1, PNPLA4, ADIRF, STEAP1, EREG, PPIF, PELI1, TRIM29,
EIF5A, TXNL1, MYOZ2, S100A10, ZBED2, FLT3, ARMCX1, POSTN, NSA2, VAMP1, GLA, SCRG1, CXCL14, CTSK, ATP5MG, CAMLG, AKR1B10, CCL18, MT1X, FBXW7, RWDD1, FASTKD3, DNAJC6, PTS, HOXC6,
MEF2C, TIMM17A, GPRC5A, ATG3, CXCL6, PMAIP1, ARHGAP32, TTF1, STOM, BHLHE41, GAS1, TAF1D, KRT20, TPD52, BCAT1, KRT14, CRIPT, LSM1, CRYBG1, AGTR1, MRPL39, CXCL5, PPBP, CXCL8, ZFP36L2,
THAP1, RGS2, KIAA0040, SCGB2A2, MRPS30, NUDT9, ETNK1, BLNK, SPARCL1, SERPINB5, HACD3, MT1E, TIMM9, PDE4B, PPA1, TRIM36, TMEM70, ISG20, CA2, CALCRL, DEPTOR, NAT1, KRT8, NPTX2, FDX1,
MAPT, ARMCX2, SAT1, TFAP2C, IPO7, RABGGTB, CA4, FKBP11, DSG1, FAM169A, CXCL2, IL1R2, COX4I1, MYL2, KLK10, KRT23, S100A7, RTN2, INSR, SLC31A2, ATP6V1G1, TM4SF4, IGFBP4, CYP26B1, CENPQ,
ASNSD1, MYBPC1, DUSP11, COQ8A, PI3, EPCAM, OLFML2B, RAB11FIP1, PTHLH, ASCL1, RIMBP2, POLR3G, PSME2, EAF2, DOCK4, GMFB, GPM6B, TPRKB, ABCB1, RLN2, MAPKAPK2, SDC1, IL1R1, SUB1, TAF9,
KLHL41, TXN, GRB14, ANXA1, FCGRT, SERPINB8, NRIP3, TRPS1, FGF9, MYOT, S100P, CALB1, EFHD1, MRPL18, CYP27B1, OXA1L, CLEC11A, GLDC, EEF1A2, ACYP2, CSRP3, ARHGDIB, MCL1, CA3, CHEK1,
CLCA4, NELL2, CHST15, ACAT2, KRT17, PGGT1B, MRPS16, VAMP8, SLC2A5, LYPD3, IFNGR1, SPRR1B, RIOK2, F2RL1, RPS26, TANK, SELENOP, HMOX1, CHMP2B, NAP1L2, LGALS4, FBXO11, CGRRF1, UTP11, SLC12A2,
PNO1, GOLT1B, ABCG2, FERMT1, AREG, HOMER1, IFIT1, IFI27, MMP3, BCAS1, EVI2A, SEC61B, NTRK2, GSPT2, MYOM2, TIGAR, CLDN8, TIPIN, LRRN3, LSM5, RGS5, SMPX
